Organism: Homo sapiens
Source: Harmonizome dataset Tahoe Therapeutics Tahoe 100M Perturbation Atlas
Set type: drug perturbation
Association: gene-drug perturbation associations by differential expression of gene following drug perturbation
Measurement: gene expression by RNA-seq

Increased expression (100):
GPC6 PITPNC1 HIVEP3 MDGA2 ASPH BACE2 IGFBP3 PRELID2 SETBP1 ABTB2 EXOC4 ZMIZ1 NEDD4L ATXN1 POLR2A GBE1 GALNT18 ITPR1 NAV1 TPT1 SEPTIN9 PFKFB4 INTS6 IFRD1 MT2A
IGF1R RNASE12 SPTBN1 PARVB MAGI2 SMYD3 CPED1 PAX3 RASA3 KIRREL1 PPFIA4 HSP90AA1 ACTG1 EGR1 NAV2 ZSWIM6 SLC9A1 CEMIP2 TLE4 HIVEP2 PCDH7 LRRC23 NPAS2 SPSB1 PTPRM
FMNL2 GAPDH TBC1D22A RPS12 ACTN1 KHDRBS3 RPL37A MACF1 ASAP1 LRMDA PHC2 PACSIN2 TMEM255B TEX14 HSPH1 FRMD4A LARGE1 RPS8 SAMD4A CLMN RHBDF2 UBASH3B CTTNBP2 GANAB ITGA3
RPS3 MFSD12 HMGA1 PRKCE MAD1L1 AGAP1 NOS1AP IFI6 SSBP3 MYO1E SKI HNRNPA2B1 HLA-B EXT1 BAIAP2 KIAA1549L PIK3R3 SLC5A3 DST FLNA EFR3B ANXA2 SPTAN1 GMDS TM4SF1

Decreased expression (100):
FN1, SERPINE2, HSPA5, VIM, KMT2E, HSP90B1, PTPN12, GDF15, IGFBP5, RBPJ, RNF145, DCT, COPA, NUCKS1, PDIA3, CDC73, TAGLN2, PTMA, MKLN1, P4HA1, DCBLD2, KMT2C, HILPDA, S100A6, TMSB10,
AHR, PKM, PGK1, SLC25A36, CALD1, PLIN2, NBAS, PAN3, SRPK2, MDM2, SCD, HELZ, SETD5, YWHAZ, CPEB2, TMEM123, CNOT2, WDR45B, PAFAH1B1, GNAS, ERO1A, LUC7L2, PABPC1, VGF, GOLGA4,
MARK3, NT5C3A, PRKD1, OXR1, INSIG2, UBE2H, NPR2, TAX1BP1, EGLN1, GARS1, KHDRBS1, NPEPPS, LAMB1, PDIA4, ARHGAP5, CAPZA2, RBM39, SREK1, RNF24, DDX17, ZC3H7A, COL19A1, ANKRD28, PTMS, GULP1,
IGF2BP3, ACSL3, CCNL1, ARID4B, ZC3H11A, IFI16, GPNMB, TFG, CALU, UBC, AHCYL2, CAPZA1, HMCN1, RIOK3, NOP58, COL1A2, TXNIP, PNRC1, TRIM2, BIRC6, OGA, RAP1B, TAC4, CTNNA1, TMEM87A

Gene list: Lapatinib ditosylate_C32
Lapatinib ditosylate perturbation in C32 cell line (Tahoe Therapeutics)
